Organism: Homo sapiens
Source: Harmonizome dataset Tahoe Therapeutics Tahoe 100M Perturbation Atlas
Set type: drug perturbation
Association: gene-drug perturbation associations by differential expression of gene following drug perturbation
Measurement: gene expression by RNA-seq

Increased expression (100):
SPARC, MYH9, NAMPT, TOP2A, HSP90AB1, CENPF, ITGB1, POTEF, HIF1A, FN1, HSP90AA1, DCBLD2, ICAM1, UGCG, SERPINE1, NPM1, MKI67, NUCKS1, SOD2, TNIP1, B2M, STAT1, PABPC1, PCBP2, ANLN,
MSN, CALD1, ARRDC3, TXNRD1, TPX2, THBS1, DIAPH3, ATP13A3, SRGN, PHLDB2, LAMP2, FTH1, DSTN, KIF4A, SMC4, BCLAF1, SDC4, USP9X, TPM4, CKAP5, WTAP, RTN4, SET, HSPD1, NUP58,
CCNL1, ALCAM, EZR, YWHAZ, TPM3, TMEM123, SERINC1, XPO1, SLC25A5, UBA6, MATR3, DEK, BIRC2, GOLGA4, PTBP3, SNX3, NONO, ECT2, FUBP1, YBX3, IPO7, PRKDC, FXR1, RAD23B, TGFB2,
IL6, NFKBIA, CALM2, CKAP2, CRY1, PTMA, ACTN1, ASPM, IFIT2, ADAM17, BIRC3, BHLHE40, EDIL3, SPTBN1, RAD21, CSDE1, TKT, NFKBIZ, LIMA1, HELZ, GPRC5A, PSMA7, UVRAG, HBS1L, GARS1

Decreased expression (100):
- KCNMA1 (potassium calcium-activated channel subfamily M alpha 1)
- IQCJ-SCHIP1 (IQCJ-SCHIP1 readthrough)
- GLIS3 (GLIS family zinc finger 3)
- IGFBP3 (insulin like growth factor binding protein 3)
- AGAP1 (ArfGAP with GTPase domain, ankyrin repeat and PH domain 1)
- HMGA2 (high mobility group AT-hook 2)
- PDE10A (phosphodiesterase 10A)
- TRIO (trio Rho guanine nucleotide exchange factor)
- MAGI2 (membrane associated guanylate kinase, WW and PDZ domain containing 2)
- IMMP2L (inner mitochondrial membrane peptidase subunit 2)
- COL6A3 (collagen type VI alpha 3 chain)
- NDRG1 (N-myc downstream regulated 1)
- TANC2 (tetratricopeptide repeat, ankyrin repeat and coiled-coil containing 2)
- CDH13 (cadherin 13)
- ZMYND8 (zinc finger MYND-type containing 8)
- SDK1 (sidekick cell adhesion molecule 1)
- GRIN2A (glutamate ionotropic receptor NMDA type subunit 2A)
- GBE1 (1,4-alpha-glucan branching enzyme 1)
- ZSWIM6 (zinc finger SWIM-type containing 6)
- HDAC9 (histone deacetylase 9)
- INTS6 (integrator complex subunit 6)
- AKAP12 (A-kinase anchoring protein 12)
- FRMPD4 (FERM and PDZ domain containing 4)
- EGFR (epidermal growth factor receptor)
- RAB7A (RAB7A, member RAS oncogene family)
- HSPA5 (heat shock protein family A (Hsp70) member 5)
- FRMD4A (FERM domain containing 4A)
- ATXN1 (ataxin 1)
- DIAPH2 (diaphanous related formin 2)
- GPC6 (glypican 6)
- ABL2 (ABL proto-oncogene 2, non-receptor tyrosine kinase)
- HSP90B1 (heat shock protein 90 beta family member 1)
- RAI14 (retinoic acid induced 14)
- TPT1 (tumor protein, translationally-controlled 1)
- AHNAK (AHNAK nucleoprotein)
- CD44 (CD44 molecule (IN blood group))
- IER3 (immediate early response 3)
- ABCA1 (ATP binding cassette subfamily A member 1)
- VIM (vimentin)
- COL5A1 (collagen type V alpha 1 chain)
- AFF3 (ALF transcription elongation factor 3)
- TMSB10 (thymosin beta 10)
- SMYD3 (SET and MYND domain containing 3)
- PAPPA (pappalysin 1)
- TMEM132D (transmembrane protein 132D)
- NABP1 (nucleic acid binding protein 1)
- TNS3 (tensin 3)
- NAV1 (neuron navigator 1)
- VCL (vinculin)
- UBE2E2 (ubiquitin conjugating enzyme E2 E2)
- BACE2 (beta-secretase 2)
- EFNA5 (ephrin A5)
- PRELID2 (PRELI domain containing 2)
- FLNB (filamin B)
- RAD51B (RAD51 paralog B)
- EXT1 (exostosin glycosyltransferase 1)
- FNIP1 (folliculin interacting protein 1)
- FBXL7 (F-box and leucine rich repeat protein 7)
- MARCKS (myristoylated alanine rich protein kinase C substrate)
- HLA-A (major histocompatibility complex, class I, A)
- SQSTM1 (sequestosome 1)
- NHS (NHS actin remodeling regulator)
- HERC4 (HECT and RLD domain containing E3 ubiquitin protein ligase 4)
- HLA-B (major histocompatibility complex, class I, B)
- RBMS3 (RNA binding motif single stranded interacting protein 3)
- ARFGEF3 (ARFGEF family member 3)
- EPAS1 (endothelial PAS domain protein 1)
- CANX (calnexin)
- AKT3 (AKT serine/threonine kinase 3)
- FTL (ferritin light chain)
- FMNL2 (formin like 2)
- MMP12 (matrix metallopeptidase 12)
- ADAM12 (ADAM metallopeptidase domain 12)
- ZCCHC7 (zinc finger CCHC-type containing 7)
- VEGFA (vascular endothelial growth factor A)
- IL1RAPL1 (interleukin 1 receptor accessory protein like 1)
- ASPH (aspartate beta-hydroxylase)
- PRKCA (protein kinase C alpha)
- SLC38A2 (solute carrier family 38 member 2)
- PCBP3 (poly(rC) binding protein 3)
- ZMIZ1 (zinc finger MIZ-type containing 1)
- PITPNC1 (phosphatidylinositol transfer protein cytoplasmic 1)
- CCBE1 (collagen and calcium binding EGF domains 1)
- ZHX2 (zinc fingers and homeoboxes 2)
- RNF213 (ring finger protein 213)
- SIPA1L1 (signal induced proliferation associated 1 like 1)
- TBC1D22A (TBC1 domain family member 22A)
- EHBP1 (EH domain binding protein 1)
- COL6A2 (collagen type VI alpha 2 chain)
- BNC2 (basonuclin zinc finger protein 2)
- ATRX (ATRX chromatin remodeler)
- BTBD9 (BTB domain containing 9)
- BPTF (bromodomain PHD finger transcription factor)
- MACF1 (microtubule actin crosslinking factor 1)
- JARID2 (jumonji and AT-rich interaction domain containing 2)
- SOX5 (SRY-box transcription factor 5)
- NCKAP5 (NCK associated protein 5)
- FBXO32 (F-box protein 32)
- BICC1 (BicC family RNA binding protein 1)
- DST (dystonin)

Set: Bendamustine_SNU-423
Bendamustine perturbation in SNU-423 cell line (Tahoe Therapeutics)
